Organism: Homo sapiens
Source: Enrichr library LINCS L1000 Chem Pert Consensus Sigs
Set type: genes differentially expressed after treatment with a drug or compound
Resource: https://maayanlab.cloud/sigcom-lincs/#/Download

Up-regulated or higher (248):
ABCA3 ACSL1 AIM2 AK1 ALOX5 ALOX5AP AMDHD2 AP5M1 APMAP ARFIP2 ARHGEF12 ARPP19 ASNS ATP6V1D AUTS2 B4GALT3 BASP1 BCAT2 BEX3 BIN1 BIN2 C1QA C1QB C3AR1 CALB2
CAVIN1 CCDC86 CCDC92 CCL19 CCL20 CCL4 CCL5 CCR2 CCR5 CD14 CD2 CD48 CD52 CD53 CD8A CD8B CDC42SE1 CDH11 CHAC1 CHN1 CLDND1 CLGN COL11A1 COL5A1 COMMD3
CORO1A CPA3 CPSF4 CSF2RB CST7 CTBP2 CTSK CX3CR1 CXCL1 CXCL13 CXCL2 CXCL9 DAPK1 DDX41 DEPP1 DIPK1A DPYSL2 DUSP1 DUSP14 DUSP2 ELAVL1 EMP3 ENO2 EPB41L3 EVI2A
F12 FABP4 FAM3C FAP FBN1 FCER2 FCGR2B FCGR3B FIS1 FKBP11 GABRP GADD45G GALNT1 GALNT10 GALNT11 GASK1B GBP1 GCLM GIMAP4 GJA1 GNB2 GNLY GOLM1 GPR171 GPR88
GPRC5A GRIA2 GSAP GZMA GZMB GZMH GZMK HCLS1 HLA-DRA HMGCS2 HOPX HPGD HPGDS IFI44L IFNG IGFBP3 IGFBP4 IGHMBP2 IL10RA IL2RB ILF2 ISLR ITGAE ITGAM JCHAIN
KCNN3 KDELR3 KLK6 KLRD1 KLRK1 KRT7 LAIR2 LCP2 LIF LMO4 LPCAT1 LRRC15 LTB LTF MARCKS MB MBP MECOM MKNK1 MLPH MMP12 MRPL12 MRPS2 MUC5B MYBPC1
MYC MYRF NAMPT NAV3 NCF4 NELL2 NFATC3 NKG7 NR2F1 NT5DC2 NVL NXN ORC5 P4HTM PAEP PDCD6 PDE4DIP PDGFRA PEA15 PGAM1 PHKB PIP PIP4K2A PLEK PLXNC1
PMP22 POU2AF1 PPP5C PRDX4 PRF1 PRKAG2 PSAT1 PTMS PTPN7 PUS7 RAB38 RAI14 RESF1 RHOA RHOB RNASE1 RNH1 RPL10 RUBCN RUNX3 RXRA S100A2 SAMSN1 SASH3 SCGB1D2
SCGB2A2 SEC16A SEMA3C SERPINB9 SETBP1 SETD5 SIX2 SLAMF7 SLC38A10 SLN SLPI SMCO4 SPON1 SRD5A1 SRGN STAB1 STAP1 STAT4 STK10 TCEAL9 TENT4A TFF3 TLR4 TMEM109 TMEM14A
TMEM45A TMPRSS3 TNF TNIK TNNC2 TOX3 TPSAB1 TPSB2 TRIP6 TRRAP TTC13 TTN TYMP UAP1 UBE3C USP18 VPS45 XCL1 ZBTB38 ZDHHC6 ZKSCAN1 ZNF146 ZNF395

Down-regulated or lower (247):
ACAT2, ACE2, ACSL3, ACTG2, ADD3, ADGRG6, ADH5, AFP, AGT, AHCY, AHR, AHSG, AKIRIN1, AKR1B10, ALDH1A1, ALDH1A3, ALDH2, ALDH8A1, ALDOB, ANPEP, ANXA1, AOX1, APLP2, APOA2, APOB,
APOH, AQP1, AREG, ARHGAP32, ARHGEF40, ARMCX1, ATIC, B4GALT6, BAZ2B, BBX, BEX1, BEX4, BID, CA4, CARMIL1, CCNG2, CD200, CDH1, CDH13, CDH2, CDKN1A, CES1, CES2, CFD, CLDN10,
CNIH3, COBLL1, COCH, COL15A1, COL9A3, COQ8A, COX5B, CPE, CRIP1, CRP, CRYBG1, CST3, CTBS, CXCL12, DDX27, DEFA5, DEFB1, DHRS2, DIAPH2, DKK3, DLK1, DLX2, DMD, DNAJA3, DNAJC6,
DOK5, DSG2, DUSP3, DYNLRB1, E2F2, EDN3, EI24, EIF2S3, EIF5A, ELF1, ESD, F2RL1, FABP1, FABP7, FBXO11, FEZ1, FGFR3, FHL1, FLT3, FMR1, FN1, FRY, GAP43, GATM, GDF15,
GGH, GMDS, GNAS, GPRASP1, GPX2, GPX3, GREB1, GSS, GSTM3, GULP1, HAL, HBZ, HELLS, HERPUD1, HGF, HHEX, HMGCS1, HMOX1, HNRNPA3, HSD17B2, IARS2, ID1, IFITM1, IFRD2, IGF2BP3,
IGFBP5, INSIG1, INSR, ISL1, ISYNA1, ITPRID2, JUP, KCNJ15, KCNJ16, KL, KLHL21, KLHL23, KRT23, KRT8, LANCL1, LGALS3, LMO2, LSM5, LY75, LYZ, MAB21L2, MAOB, MAP1LC3B, MCAM, MEIS1,
MGP, MKNK2, MPZL2, MSN, MT1E, MT1F, MT1G, MT1H, MT1HL1, MT1M, MT1X, MT2A, MYH10, MYH11, NDUFB4, NEMP1, NPTX2, NPY1R, NT5E, OLFM4, OXA1L, PCP4, PDCD4, PHF20, PIGP,
PIK3C2B, PIP4K2C, PIPOX, PLAAT4, PLLP, PLN, PNMA8A, POLG2, PPIG, PPP1CB, PROM1, PRPF4, PRSS3, QPCT, QPRT, RAP1GAP2, RAPGEF5, RASA4, RB1CC1, REG1A, RGS5, RMND5A, RNF128, RPL36, SC5D,
SCAND1, SCG3, SECTM1, SELENOP, SERINC5, SERPINA1, SFXN3, SGK1, SLC15A2, SLC17A3, SLC2A10, SLC37A4, SLC3A1, SLC4A4, SLC6A14, SLCO3A1, SORBS1, SORL1, SPARC, SPOCK1, SPRY4, SRPRA, SSBP2, SST, SSX2IP,
STAP2, SV2A, SVIL, TFPI, THBD, TM4SF1, TMT1A, TNC, TNS1, TPM2, TRAPPC4, TSC22D1, UBE4A, UFM1, UGT2A3, VAT1, VCL, WIF1, YBX1, YPEL5, ZNF165, ZNF217

Set: Asiatic-Acid
